Compound: camptothecin
Species: Homo sapiens
Database: DSigDB
Evidence: expression signature from Connectivity Map microarrays

Down in MCF7 cells (1512):
ABI1, ABL1, ABRAXAS2, ACAP2, ACBD3, ACKR3, ACSL3, ACVR1, ACVR1B, ACVR2A, ADARB1, ADCY9, ADGRL2, ADNP, ADNP2, ADORA2B, AFF1, AFTPH, AGFG1, AGGF1, AHCTF1, AHI1, AHR, AKAP1, AKAP10,
AKAP13, AKAP8, AKAP9, AKIRIN1, ALKBH1, ALMS1, AMBRA1, AMD1, AMIGO2, ANAPC10, ANGEL2, ANKHD1, ANKHD1-EIF4EBP3, ANKLE2, ANKMY2, ANKRD11, ANKRD12, ANKRD17, ANKRD26, ANKRD27, ANKRD36B, ANKRD46, ANKS1A, AP5S1, APAF1,
APBB2, APC, APPBP2, ARAP2, AREL1, ARF6, ARHGAP11A, ARHGAP12, ARHGAP19, ARHGAP29, ARHGAP32, ARHGAP5, ARHGEF2, ARHGEF5, ARHGEF7, ARID1A, ARID4A, ARID4B, ARID5B, ARIH1, ARK2N, ARL4A, ARMC8, ARMCX5, ASB7,
ASF1A, ASPM, ASXL1, ASXL2, ATAD2, ATAD2B, ATF2, ATF7IP, ATG14, ATP11B, ATP13A3, ATP1B1, ATP2A2, ATP2B1, ATP5MF-PTCD1, ATP6V0A2, ATXN1, ATXN2, ATXN7, ATXN7L3B, AURKA, AURKAP1, AVL9, B3GNT2, B4GALT5,
BACH1, BAG2, BAG3, BAMBI, BANP, BARD1, BAZ1A, BAZ1B, BAZ2B, BBS10, BBX, BCAR3, BCL2, BCL2L1, BCOR, BICD1, BICD2, BICRAL, BIN3, BIRC2, BLCAP, BLM, BLTP1, BLTP3B, BLZF1,
BMAL1, BMP7, BMPR1A, BNIP2, BOLA1, BORA, BPTF, BRAP, BRCA2, BRD1, BRD2, BRD8, BRF2, BRINP3, BRIP1, BRIX1, BRWD1, BTAF1, BTBD3, BTN2A1, BUB1B, BUB3, BYSL, C10orf88, C12orf43,
C1GALT1, C21orf91, C2CD2, C2orf42, C3orf52, C7orf25, CAAP1, CAMSAP1, CAMSAP2, CAMTA1, CASD1, CASP8, CASP8AP2, CBFA2T2, CBFA2T3, CBLB, CBLL1, CCDC15, CCDC59, CCDC93, CCNA2, CCNB1, CCNE2, CCNF, CCNG2,
CCNJ, CCNL1, CCNT2, CCSER2, CDC25A, CDC25C, CDC27, CDC37L1, CDC40, CDC42EP4, CDC5L, CDC6, CDC7, CDCA4, CDCA8, CDK12, CDK13, CDK17, CDK7, CDK8, CDKN2AIP, CDR2, CDV3, CDYL, CEBPG,
CEBPZ, CELF1, CEMIP2, CENPA, CENPB, CENPC, CENPE, CENPF, CENPI, CENPN, CEP135, CEP170, CEP192, CEP350, CEP57, CEP76, CEP83, CFDP1, CGRRF1, CHAF1A, CHD1, CHD7, CHD8, CHD9, CHIC2,
CHST15, CHSY1, CHTOP, CKAP2, CKS2, CLASP1, CLDND1, CLINT1, CLIP1, CLK3, CLK4, CLN8, CLPX, CNOT2, CNOT4, CNOT8, CNOT9, COBLL1, COG2, COIL, COX10, CPSF7, CPTP, CREB1, CREBBP,
CREBZF, CRK, CRKL, CRLF3, CROCCP2, CRTC3, CSNK1G1, CSNK2A1, CSPP1, CSTF1, CSTF2T, CSTF3, CTCF, CTDSP1, CTDSP2, CUL1, CUL2, CUL3, CXCL12, CYBC1, CYREN, DAAM1, DAPK3, DBF4, DCAF7,
DCLRE1B, DCLRE1C, DCP1A, DDI2, DDX10, DDX31, DDX3X, DDX42, DDX50, DENND1B, DENND4C, DENND5A, DET1, DGCR2, DHX32, DHX57, DHX8, DICER1, DIDO1, DIPK1A, DKFZP586I1420, DKK1, DLC1, DLEU1, DLG1,
DLG3, DLGAP4, DMTF1, DNA2, DNAAF2, DNAJA2, DNAJB12, DNAJB9, DNAJC16, DNAJC17, DNAJC2, DNAJC6, DNMBP, DNMT3B, DNTTIP2, DOLK, DOP1A, DPH1, DR1, DSTYK, DTL, DTWD1, DUSP11, DUSP4, DYNC1LI1,
DYRK1A, DYRK2, E2F3, E2F5, E2F6, E2F8, EDEM3, EDRF1, EED, EEIG1, EFL1, EFNA4, EFNB2, EGLN1, EGLN2, EGR3, EHBP1, EIF1B, EIF2AK3, EIF4EBP3, EIF4ENIF1, EIF5, ELF1, ELF2, ELF4,
ELMO2, ENOX2, ENSA, ENTPD1-AS1, EP300, EPHA4, EPS15, ERBIN, ERCC6L, ESF1, ESPL1, ESS2, EXO1, EXOG, EXOSC9, EXT1, EZH2, FADD, FAF2, FAM111A, FAM117A, FAM13B, FAM174B, FAM193A, FAM222B,
FAM3C, FAM86B1, FAM86B2, FAM86C1P, FAM86DP, FAM86FP, FANCF, FANCL, FAS, FASTKD2, FBXL14, FBXL4, FBXL5, FBXO11, FBXO28, FBXO34, FBXO38, FBXO42, FBXW11, FCHSD2, FEM1B, FEM1C, FERMT2, FERRY3, FGD6,
FGFR2, FIP1L1, FIRRM, FLAD1, FMC1-LUC7L2, FNBP1L, FNBP4, FNDC3A, FNIP1, FOXA1, FOXJ3, FOXK2, FOXN3, FOXO3, FOXO3B, FRYL, FUT4, FUT9, FXR1, FZD5, GABPA, GABPB1, GAN, GAPVD1, GATA3,
GATA6, GCC2, GCLC, GEMIN2, GEMIN4, GEMIN6, GFOD1, GGA3, GGNBP2, GIGYF2, GIN1, GIT2, GLCE, GNA13, GNE, GNL2, GNL3, GOLGA4, GOLGA5, GOLGA6L10, GOLGA6L3P, GOLGA6L4, GOLGA6L5P, GOLGA6L9, GOLGA8A,
GOLGA8B, GOLGB1, GOLPH3, GOLPH3L, GON4L, GOSR1, GPALPP1, GPATCH1, GPATCH2, GPATCH8, GPBP1L1, GPHN, GPN2, GPR19, GPR37, GRHL2, GSE1, GSK3B, GTF2B, GTF2E1, GTF2H2, GTF2IRD1, GTF3C4, GTPBP2, GTSE1,
HAUS3, HAUS6, HBP1, HCFC2, HDHD3, HEATR6, HECA, HECTD4, HERC1, HERC2P2, HERC2P9, HERPUD1, HILPDA, HINFP, HIVEP1, HJURP, HMG20A, HMGCR, HMGXB4, HMMR, HNRNPA1, HNRNPD, HNRNPDL, HPS4, HSF2,
HSPA8, HSPBAP1, HSPE1-MOB4, ICE1, IFNGR1, IFRD1, IGF1R, IKZF5, INAVA, ING2, ING3, INSIG1, INSIG2, INTS12, INTS13, INTS6, INTS7, INTS9, IP6K1, IPPK, IRF9, IRS1, IRX5, ISG20L2, IST1,
ITGB1BP1, ITPRID2, ITSN2, IVNS1ABP, JADE1, JADE2, JADE3, JAK2, JARID2, JMJD1C, JMJD6, KANK1, KANSL2, KAT5, KAT6A, KAT6B, KAT7, KATNA1, KATNBL1, KAZN, KBTBD2, KBTBD4, KCNK1, KCTD7, KDM3A,
KDM4A, KDM4B, KDM4C, KDM5A, KDM5B, KDM6A, KEAP1, KHNYN, KIAA0232, KIAA0513, KIAA0586, KIF11, KIF14, KIF15, KIF16B, KIF18A, KIF18B, KIF1B, KIF20B, KIF23, KIF2A, KIF2C, KIFBP, KIN, KLF3,
KLHDC10, KLHL18, KLHL20, KLHL23, KLHL9, KMT2A, KMT5B, KNOP1, KRAS, KRCC1, KRIT1, LARP4, LARP4B, LCMT2, LDLR, LEMD3, LGR4, LHFPL2, LIN37, LMCD1, LOC100272216, LOC100287590, LOC100505991, LOC100506403, LOC100506639,
LOC100630923, LOC100996724, LOC100996761, LOC101060321, LOC101060389, LOC101060521, LOC441155, LOC613037, LPAR2, LRCH3, LRIF1, LRIG1, LRIG2, LRRC1, LRRC8B, LRRC8D, LRRFIP2, LTN1, LUC7L2, LUC7L3, MACIR, MAGEF1, MAGI1, MAK16, MAML1,
MAMLD1, MAP2K4, MAP3K3, MAP3K4, MAP3K9, MAP4K3, MAP4K5, MAP7D3, MAPK14, MAPK6, MARCHF6, MARCHF7, MARK3, MARS1, MAST4, MAT2A, MAU2, MAVS, MAX, MBD4, MBD5, MBNL2, MBP, MCL1, MCM10,
MCM9, MCMBP, MDN1, MECOM, MED1, MED13, MED13L, MED17, MED21, MED22, MED23, MED4, MED6, MED7, MED8, MEF2A, MEGF9, MEPCE, MET, METTL13, METTL18, METTL4, MEX3C, MFHAS1, MFN1,
MGA, MGAT2, MINPP1, MIOS, MIR1257, MIR637, MIR943, MIS12, MIS18BP1, MKI67, MKRN2, MLH3, MLLT10, MLLT3, MOB4, MORC2, MORC3, MOSPD2, MPHOSPH10, MPHOSPH8, MPHOSPH9, MPPED2, MRFAP1L1, MROH7, MROH7-TTC4,
MRPL46, MRPS30, MRPS31, MRTFB, MSH6, MSL1, MSL2, MTCL1, MTERF1, MTERF3, MTF1, MTF2, MTM1, MTMR3, MTPAP, MTRF1, MTSS1, MTUS1, MYB, MYBL1, MYNN, MYO10, N4BP1, N4BP2L2, NAA16,
NAA38, NACC2, NAMPT, NAT1, NBPF1, NBPF10, NBPF11, NBPF12, NBPF14, NBPF15, NBPF7P, NBPF8, NBPF9, NCAPG, NCAPH, NCBP3, NCK1, NCOA2, NCOA3, NCOA6, NDC80, NDE1, NDEL1, NEDD9, NEIL3,
NELFA, NEMF, NET1, NFATC1, NFATC3, NFE2L2, NFIB, NFKBIE, NFRKB, NFX1, NFYA, NFYB, NGDN, NIF3L1, NIPBL, NKAPD1, NKRF, NLK, NOAZFP, NOC3L, NOL11, NOL8, NOP2, NOTCH1, NOTCH2,
NOTCH2NLA, NPAT, NPIPB11, NPIPB3, NPIPB4, NPIPB5, NPY1R, NR2C1, NR2C2, NR2F2, NRBF2, NRF1, NRIP1, NRP1, NSD1, NSUN3, NT5C1B-RDH14, NUAK1, NUDT4, NUDT4B, NUFIP1, NUMB, NUP153, NUP210, NUP214,
NUP50, NUP54, NUP62, OBI1, OFD1, ORC2, ORC4, ORC5, OSBP, OSBPL11, OTUD4, OVCA2, OVOL2, OXR1, P2RY2, PAFAH1B1, PAGR1, PAIP1, PALB2, PALS1, PANK2, PANK3, PANX1, PARD3, PARG,
PARP2, PATZ1, PAWR, PAXBP1, PAXIP1, PCF11, PCNX4, PCYT1A, PDCD10, PDCL, PDE4DIP, PDPK1, PDS5B, PDZD8, PDZRN3, PELO, PER2, PEX11A, PEX13, PEX14, PFKFB3, PGCKA1, PGRMC2, PGS1, PHACTR4,
PHF2, PHF20, PHF21A, PHF3, PHIP, PHLPP2, PHOSPHO2-KLHL23, PI4K2A, PIAS1, PIAS4, PIGC, PIK3C2B, PIK3C3, PIK3CA, PIK3CB, PIK3R1, PIK3R3, PIK3R4, PIKFYVE, PITPNB, PKD2, PKN2, PKP2, PLAA, PLAGL2,
PLEKHA5, PLEKHF2, PLK1, PLK2, PLK4, PLPP1, PMS1, PNISR, PNN, PNRC1, PNRC2, POGK, POGZ, POLD3, POLE2, POLG2, POLI, POLQ, POLR1C, POLR3B, POLR3C, POLR3E, POLR3F, POM121, POM121C,
POP1, PPAN, PPAN-P2RY11, PPCDC, PPFIA1, PPIG, PPM1B, PPM1D, PPM1H, PPP1CC, PPP1R10, PPP1R12A, PPP1R13B, PPP1R3D, PPP1R8, PPP2R2A, PPP2R2D, PPP2R5C, PPP3R1, PPP4R3A, PPRC1, PPWD1, PRCC, PRDM10, PRDM2,
PRDM4, PRIM1, PRKD2, PRKRIP1, PRMT2IP, PROSER1, PRP4K, PRPF3, PRPF38B, PRR15L, PRR3, PRR5, PRRC2C, PRUNE1, PSMA2, PSME4, PTBP2, PTCD1, PTPMT1, PTPN1, PTPN2, PTPN3, PTPN4, PTPN9, PTRH2,
PUDP, PUM1, PUM2, PUS1, QRICH1, QRSL1, QTRT2, RAB11FIP2, RAB20, RAB22A, RAB23, RAB3GAP2, RAB4B-EGLN2, RAB5A, RAB9A, RABGAP1, RABGEF1, RABGGTB, RABIF, RAD17, RAD50, RAD54B, RAF1, RALGAPA1, RALGAPB,
RANBP10, RANBP2, RANBP6, RAP1GAP2, RAP2B, RAPGEF2, RAPGEF6, RAPGEFL1, RARA, RARG, RASA1, RASGRP1, RBBP5, RBBP6, RBL1, RBM12, RBM15, RBM23, RBM25, RBM26, RBM34, RBM39, RBM48, RBM5, RBM7,
RBPJ, RCHY1, RCL1, RCOR1, RDH14, REL, RELA, RERE, RESF1, REST, REV1, REV3L, REXO4, RFC1, RFWD3, RFX7, RGPD3, RGPD4, RGPD5, RGPD6, RGPD8, RGS17, RHOT1, RIBC2, RIC8B,
RIF1, RIOK2, RIOX1, RIPK1, RIPK2, RLF, RMC1, RMI1, RMND1, RMND5A, RND3, RNF103, RNF111, RNF138, RNF139, RNF146, RNF24, RNF31, RNF34, RNF38, RNF4, RNF8, RNGTT, RNMT, ROCK2,
RPL37A, RPP14, RPP38, RPRD2, RPS6KC1, RREB1, RRP1B, RRP8, RRS1, RSBN1, RSF1, RSRC2, RTF1, RUBCN, RUFY2, RUNX1, RWDD2A, RXRA, RYBP, S100PBP, SACM1L, SACS, SAMD4A, SAP130, SAP30,
SART3, SATB2, SAV1, SAXO6, SCAF11, SCAF8, SCYL3, SDAD1, SDHAF1, SEC22A, SEC24A, SEC24B, SEC62, SECISBP2L, SEL1L, SEL1L2, SEMA4C, SENP2, SENP5, SENP6, SERTAD2, SETD1B, SETD2, SETD5, SETDB1,
SETX, SFMBT1, SFSWAP, SGF29, SGMS1, SH3BP4, SHB, SHOC2, SHQ1, SHROOM2, SIAH1, SIAH2, SIK3, SINHCAF, SIPA1L1, SIRAL2, SIRT1, SKP2, SLBP, SLC11A2, SLC16A6, SLC19A2, SLC20A1, SLC25A12, SLC25A32,
SLC25A36, SLC25A44, SLC30A5, SLC33A1, SLC35A5, SLC35F6, SLC38A2, SLC4A1AP, SLC5A3, SLC7A1, SLC9A6, SLF2, SLK, SMAD1, SMAD3, SMAD4, SMAD7, SMC3, SMC4, SMC6, SMCHD1, SMG1, SMG9, SMNDC1, SMUG1,
SMURF1, SMURF2, SNAPC1, SNIP1, SNORD14C, SNORD14D, SNORD19B, SNORD45A, SNORD45B, SNORD45C, SNRK, SNRNP35, SNW1, SNX11, SNX16, SOCS2, SOCS5, SOCS6, SON, SOS1, SOS2, SOX13, SP3, SPAST, SPATA2L,
SPATA7, SPC25, SPDL1, SPECC1L, SPEN, SPOP, SPRED2, SPTLC2, SQLE, SRC, SRGAP2, SRGAP2D, SRPK2, SRRD, SRSF10, SRSF3, SRSF4, SSBP2, SSH1, ST3GAL1, STAM, STAM2, STARD13, STC2, STIL,
STK10, STK17A, STK17B, STK38L, STRADA, STRN3, STX18, STX3, STX6, STXBP3, SUCO, SUOX, SUPT20H, SVIL, SWAP70, SYNCRIP, SYNJ1, SYNJ2, SYNRG, SYT1, SYTL2, TACC2, TAF1A, TAF1B, TAF4,
TAF5, TAF9, TANC2, TANK, TAOK3, TASOR, TASOR2, TASP1, TBC1D10B, TBC1D12, TBC1D3, TBC1D30, TBC1D31, TBC1D3C, TBC1D3F, TBC1D3H, TBC1D8, TBC1D9, TBCCD1, TBK1, TBP, TBPL1, TCERG1, TCF7L2, TDG,
TDRD7, TECPR2, TEFM, TENT4A, TERF2, TESK2, TEX10, TFAP2A, TFAP2C, TFB2M, TFIP11, TGFB2, TGFBR2, TGFBRAP1, TGIF1, TGIF2, TGS1, THEM6, THNSL1, THUMPD1, TIAM1, TIMM9, TIPARP, TIPIN, TLE1,
TLE3, TLK1, TLK2, TM2D3, TMCC1, TMEM131L, TMEM184C, TMEM185B, TMEM186, TMEM243, TMEM267, TMEM268, TMEM39A, TMEM51, TMEM70, TMF1, TMOD1, TMPO, TNFAIP8, TNFRSF10B, TNFRSF12A, TNFRSF1A, TNKS2, TNS3, TOGARAM1,
TOMM70, TOPBP1, TOPORS, TP53BP2, TPR, TPTE, TRAF3IP2, TRAF5, TRAM2, TRAPPC10, TRAPPC12, TRIB3, TRIM13, TRIM16, TRIM24, TRIM26, TRIM27, TRIM32, TRIM33, TRIM62, TRIO, TRIP10, TRIP11, TRMO, TRMT1L,
TROAP, TRPS1, TSC1, TSC22D2, TSEN2, TSKU, TSLIG2, TSPYL5, TSSK2, TSTD2, TTC17, TTC4, TTF1, TTI1, TTI2, TTK, TTLL4, TUBD1, TUBGCP3, TUFT1, TULP3, TULP4, TUT7, TXLNG, TYW1,
TYW2, U2SURP, UBAP1, UBE2B, UBE2G1, UBE2H, UBE2O, UBE3A, UBL4A, UBN1, UBR2, UBR5, UBXN7, UFL1, UGCG, UIMC1, UMPS, UNC50, URB2, USP1, USP10, USP12, USP15, USP24, USP32P2,
USP47, USP6, USP6NL, USPL1, UTP14C, UTP25, UVRAG, VANGL1, VAV3, VCPKMT, VDR, VEZF1, VGLL4, VPS13B, VPS37C, WAC, WAPL, WBP1L, WBP4, WDFY3, WDR26, WDR3, WDR37, WDR43, WDR44,
WDR47, WDR5B, WDR7, WDR70, WDR82, WEE1, WIPF2, WRN, WTAP, WWP1, WWP2, XBP1, XPO1, YEATS2, YEATS4, YLPM1, YTHDC1, YTHDF2, YTHDF3, YY1AP1, ZBED5, ZBED8, ZBTB1, ZBTB10, ZBTB11,
ZBTB24, ZBTB35, ZBTB40, ZBTB5, ZC3H11A, ZC3H13, ZC3H14, ZC3H3, ZC3H4, ZCCHC10, ZCCHC14, ZCCHC2, ZCCHC8, ZDHHC17, ZFAND5, ZFC3H1, ZFP64, ZFX, ZFYVE16, ZFYVE26, ZGPAT, ZHX2, ZIC1, ZKSCAN5, ZMIZ1,
ZMYM1, ZMYM2, ZMYND8, ZNF106, ZNF107, ZNF14, ZNF140, ZNF142, ZNF143, ZNF146, ZNF148, ZNF165, ZNF174, ZNF180, ZNF184, ZNF189, ZNF200, ZNF217, ZNF232, ZNF239, ZNF248, ZNF253, ZNF26, ZNF266, ZNF267,
ZNF273, ZNF274, ZNF277, ZNF292, ZNF302, ZNF318, ZNF322, ZNF394, ZNF410, ZNF430, ZNF443, ZNF45, ZNF451, ZNF518A, ZNF557, ZNF562, ZNF586, ZNF587, ZNF587B, ZNF609, ZNF638, ZNF638-IT1, ZNF652, ZNF654, ZNF672, ZNF692,
ZNF75D, ZNF764, ZNF83, ZNF839, ZNF84, ZNF85, ZNHIT6, ZSCAN16, ZSCAN32, ZSCAN9, ZZZ3

Up in MCF7 cells (222):
RABAC1 SERPINF1 TMEM183BP HBA1 MSX1 H2BC6 IER3 H3C7 CEBPD IRF1 FLCN SNORA73A ISG20 HOXC13 GPX3 SIK1 PYGM LEFTY1 UQCRB SLC30A1 ATF3 DUSP1 PLAU CERS1 BBC3
ULBP2 ZNF408 RGS16 OGFOD2 TRIM29 NACA DMPK MT1F LHPP RSRP1 TLE4 JMJD6 H2AC18 MRPS11 TSPYL2 CAVIN1 RPL23 HIC2 SLC6A8 FSCN1 GDF1 EIF5 MOAP1 SAP18 PDCD6
ISG15 GAMT NHLH2 H3C11 GADD45A SNHG3 MED6 EGR1 TRA2A CBX4 H2AC8 SGK1 ID2B SNAI1 H2AC19 HHEX CLN8 FER1L4 ZNF580 ZNF750 ARC TIMM22 LIF COTL1 DLX2
HLA-E TMEM183A PLK3 MAFF CLP1 COX4I1 LRRC23 SNORA21 ID1 FCF1 JUN RER1 JUNB ABCF2 FOS H3C4 BHLHE40 HLA-C TUBB2A NR4A1 H3C6 SAT1 CXCR4 C11orf68 COX20
GADD45B FOXC1 ATG12 IFT22 CDKN1A CLDN15 HBEGF SNAI2 MR1 IER5 MIR22 FSTL3 PMAIP1 SLC6A10P ISYNA1 GATA2 KLF4 FGFR3 MIR4738 TNFRSF10C HOXA5 H3-3B FOSB LINC00273 RPS28
H2AC4 MT1X NGDN SERPINB5 CCN2 MIR3190 PRSS22 H3C10 H2AJ DDIT4 H2BC8 ANKRA2 MACROD1 CFD TENT5A HEXIM1 PABPN1 H3C8 PFDN4 C16orf95 MAFG BTBD18 H2BC4 SFN IER2
ABHD14A OLFML3 SFPQ GNAS MAFB NFKBIA H2BC7 NES ID3 JUP H2BC10 H3C3 H3C1 NMB NCALD CEL LOC254896 ENC1 PDLIM7 ETS2 RGS2 TAP1 FLJ13224 BBLN CCN1
MIR3191 DDIT3 CDKN1C FICD HES1 TUBA4A ID2 IGFBP6 ECHDC2 RPL13P5 CKB SERPINA3 KRT17 GDF15 SRSF7 BTG2 CD14 H3-3A SOX9 PIGL HBA2 RASL11B SURF1 H3C2 FOSL1
GAL TXNIP ALDOC CLBA1 RSL1D1 ADM H3C12 H2AC17 KLF6 S100A4 PLEKHF1 MIR22HG RIOK3 RRAD RHOB RBM8A SDC1 SOCS1 KRT7 H2BC21 TAGLN MT1P3

Down in PC3 cells (1493):
PLPP3, WDR59, NAA38, MTCL2, KMT2A, DLGAP4, DNAJA2, ADRB2, MROH7, NFX1, ORC4, CENPA, ZNF606, SVIL, PANK3, CCSER2, PHLPP2, TROAP, LHFPL2, ZC2HC1A, PDS5B, PDS5A, SPTLC2, SWAP70, SP140L,
CDCA4, SLC25A38, ANAPC10, CCNA2, DHX35, TRPS1, TUT4, KIAA0232, BARD1, EAPP, SOCS2, SHQ1, LRRC8B, MECOM, MTMR9, NUMA1, NUDT4, CDC23, SPRY1, ELMO2, HMGXB4, GRHL2, KIF11, INTS13, RALGAPA1,
ZFX, RAB11FIP2, TEX10, MAPKBP1, SIM2, ORC2, MED17, NDEL1, TECPR2, SLTM, ARHGAP17, ZNF267, DNA2, CELF1, IFRD1, BACH1, ADNP, ACVR1B, TMEM185B, SP3, VPS37B, PHF3, WNK1, SAP130, GRB10,
FAM13B, LOC100506639, RNF24, VPS37C, PAX6, SRSF10, PSMD12, ETV5, TMCC1, RFC3, NPAS2, TENM4, HMGCR, AMBRA1, BBS10, KIFBP, HMGCS1, CBLB, ABI3BP, SCHIP1, GNE, HMG20A, HINFP, CHAF1A, MPHOSPH9,
SNORD45A, RNF111, KRCC1, NIF3L1, PUM1, MAPK14, NR3C2, ZNF143, AMD1, ZNF112, ST3GAL6, MTF1, DUSP11, HMGXB3, STK24, HJURP, PPIG, CEBPG, PPP1R10, COIL, PSD3, CRYBG3, FERRY3, URB2, DLC1,
MORC2, BRAP, LGR4, SMC6, FKBP15, ZBTB24, RABGGTB, GTPBP4, TIA1, AP1G1, PLAA, CARD10, CDCA8, TGFBR3, PPARD, HSPE1-MOB4, PPP1R8, TRIB3, ANKRD46, NVL, CDC6, RFC4, AURKA, SNX11, PWP2,
MYOF, TAB2, CAPN7, CSNK2A1, MDN1, ZC3H4, METTL13, NEIL3, CBFA2T2, MED8, ZBED5, PDCD10, TRIM27, ZNF277, TBC1D2B, HRH1, RSRC2, GNA14, PPARG, RAB11FIP1, MKRN2, KIF23, SEC24B, ANKHD1, RNF19B,
SETD2, RPRD2, TRIM13, BLCAP, CHD9, ZCCHC10, GEMIN6, KIF15, PIK3R3, TTBK2, KHNYN, DCUN1D4, BNIP2, RUBCN, ACBD3, RBM10, NEDD9, SNORD45C, WWC1, NT5C1B-RDH14, RHOT1, PSMG2, NEK2, TAF4, SLC7A1,
NFYA, RBM15, EIF3A, SLC23A3, RPP38, FBXO34, PPAN, IFNGR1, ABL1, E2F3, KIF16B, C1orf116, CNOT8, ELF4, FCHSD2, NUDT4B, ARMC7, SAMD4A, MLH3, PUDP, SSH1, GRAMD1B, CHD8, TANK, MRPL15,
CDK13, NPIPB11, OFD1, NCOA6, MGA, NFATC3, SCAF8, MPHOSPH10, RAPGEF6, PITPNB, GOLGA5, KCTD7, PRR3, ARHGAP11A, RAB20, BCL7A, POLR1D, ABCA1, REV1, OSBPL9, GOLPH3L, NDST2, KDM4A, PALM2AKAP2, MEX3C,
BET1, UBE2O, TSEN2, RND3, KDM4C, TYW1, MAK16, PIK3C2B, BAG3, RAB23, APPL1, PPP1R13B, LPAR2, YEATS4, PAFAH1B1, ATAD2B, AFTPH, FZD4, WASF1, SRSF11, KPNA3, DKK1, PTPN1, MEIS2, NOL8,
KIF18B, RREB1, FOXA1, MIR943, TRIM16, PARP2, MAST4, WDCP, MED7, PANK2, BCL11A, KIFC1, SH3BP5, WDFY3, CENPF, RANBP6, SQLE, NOL7, FBXL4, PPP1R12A, TNIK, HIRA, SNORD19B, EIF4ENIF1, NOTCH2NLA,
KCNN4, TRIP11, AVL9, RHOBTB1, TIAM1, BANP, ANKHD1-EIF4EBP3, APAF1, IPO7, TLE1, CTCF, NUP54, CHD1, SRP19, AHDC1, ARFIP1, JARID2, UTP6, NIPBL, TNFRSF10B, NUP50, RMI1, PDGFC, VPS54, MAML1,
KEAP1, ARMCX5, RBM7, KLHL23, TGFBR2, CENPC, KBTBD2, BUB1B, ZBTB35, RFWD3, DIMT1, ZNF274, RIF1, C1GALT1, INAVA, USP12, CDV3, POGZ, HILPDA, VEZF1, POLR3B, GPATCH8, NACC2, OSBPL11, NFRKB,
LARP4B, TSTD2, SPOP, KIZ, C7orf25, DHX57, NCOA3, STK10, FERMT2, TAF5, NAA16, SART3, SH3GLB1, INTS6, SLC25A32, KAT6A, ZNF451, CDK12, SRRD, RNF220, PRMT2IP, FAF2, MYNN, ITSN2, TAF9,
TJP1, EGLN1, LARP7, SAV1, INSIG2, LPIN2, MYO10, SPDL1, CEP135, HBP1, MEF2C, QKI, DNAAF2, COQ10B, NR3C1, SLC35G2, SSBP2, HIVEP2, EPS15, RBMS1, PEX11A, PTRH2, SNRPD1, HECTD4, CHKA,
CKAP2, ERCC6, ELF1, PIK3R1, NBPF12, ZNHIT6, EED, ZNF232, CDR2, NBPF9, BRWD1, PLEKHA5, ZNF587B, SMG9, ZNF696, BAZ2B, RPL37A, SMAD4, QTRT2, RIPK4, USP46, ZNF266, SUOX, RAB3GAP2, RBBP6,
CARMIL1, ARF6, ARFGEF1, RABGEF1, KIAA0586, ZNF292, HK2, TGIF1, ARHGEF7, LARP6, STXBP3, PKN2, SHOC2, BAZ1A, PLEKHF2, SEC22A, SUSD6, PER2, GMNN, TMEM243, KRIT1, TASP1, C1QTNF3-AMACR, SUZ12, SLC4A7,
TMEM70, SON, ZC3H14, BLM, ZNF706, RBM25, PELI1, PGAP1, SETDB1, CLPX, SENP5, PPRC1, UBAP2, MINPP1, AKAP1, BMPR1A, TRIM68, ZNF142, HSPA14, ANGEL2, HIVEP1, ANKRD27, ELF2, CGRRF1, EXOG,
EXO1, CAMSAP2, NPY1R, TOPBP1, CASD1, MAP4K3, ARIH1, SPECC1L, KLHL26, ZNF26, BLZF1, PCNX4, DYRK1A, LOC100505991, COX10, SLC35A1, TOGARAM1, MED6, MBD1, GUSBP3, BTN2A2, ARL4A, CTDSP1, PIGC, PRKX,
CREBBP, NFKB1, CDK7, FAM193A, AURKAP1, CRKL, VIPAS39, TMA16, ZBTB1, FNDC3A, CDC42EP3, TYW2, YEATS2, SPRED2, CDC7, PGS1, GARRE1, TUFT1, ZNF217, DUSP5, ESPL1, FNBP4, FAM86C1P, KDM4B, ISCA1,
WDR7, WWTR1, VANGL1, CDC42EP4, NOL11, RLF, VAPA, ZNF174, ZNF804A, LRRC1, KANSL2, RAP2B, MAP2K4, MIS18BP1, SLF2, PIK3C3, SRSF4, POLD3, NUMB, SUCO, ZMYND8, ZCCHC24, NUP98, BTAF1, RYBP,
INSR, ITPKB, IVNS1ABP, CASP8, HDAC4, NPC1, CHST3, DNAJC2, ZNF148, POP1, ZNF672, ZSCAN26, SLC4A1AP, MROH7-TTC4, PLSCR1, FAM86B1, CDK17, NR2F2, C2CD2, ST3GAL1, N4BP2L2, TTLL4, PFKFB3, RRP1B, MTF2,
WASL, PMM2, PCNX1, CLK4, GALNT3, MRPS31, NNMT, E2F5, STK17B, SLC25A12, DYRK2, MLPH, RAD54B, CDC25A, GLI3, ZFC3H1, ZNF248, PNN, FBXO28, BCAR3, YTHDF2, NBPF10, DBF4, TBC1D12, FBXO38,
GUSBP9, TRIO, HAUS3, NCOA1, ARFGEF2, FGD6, HARS2, LRP12, DCUN1D1, COG2, CHRM3, TMF1, OTULINL, ZNF200, TTK, INPP5F, ERBIN, KHDC4, UBR2, TASOR2, IST1, RTF1, WDR3, KDM3B, PLCL2,
EXT1, RCL1, STIL, MBNL2, RASA1, EDRF1, IRF9, MIR3658, SAP30, MAP3K4, JADE1, PLEKHM1, NSUN3, UTP14C, RCOR1, PALS1, MCM10, LSG1, SMAD6, KLHL18, CCNE2, CEP192, ZFYVE16, WRN, PSMA2,
CDC73, TMEM39B, ATP6V0A2, FRYL, VCPKMT, PDHX, GAB2, CRLF3, TMEM39A, MEF2A, WIPF2, YTHDC1, ASXL1, TNKS2, TBK1, ATF1, RUNX1, RIPK2, PHC2, TRIB2, FAM86B2, INTS12, UGCG, RNMT, WAC,
QRSL1, RB1CC1, CCDC59, ASXL2, SRC, FHL2, GPR37, CYREN, MED13, TAF1A, AKAP9, ARHGEF3, ARMC8, PLIN2, AHCTF1, TOMM70, ARHGEF18, USP47, BCOR, MVB12B, SLBP, EPHA2, FOXO3, CSTF3, MRPS35,
BCL2L1, SEC24A, CDC27, GBX2, HSD17B2, MAP7D1, SOCS5, OSBP, VGLL4, CHST15, PGRMC2, RAB9A, CREBZF, PARD3, NOC3L, SNRK, NAA40, POU2F1, ZNF586, DLG5, ZBTB10, BHLHE41, YY1, SYNJ1, FAM117A,
GEMIN2, BCL10, EOGT, EBAG9, SYNJ2, CUL3, GON4L, APC, PMS1, ARL4C, FST, GTF2B, RCHY1, TUBGCP3, UMPS, SERTAD2, F2RL1, CREB1, CD58, ZFAND5, NOVA1, UCK2, PLK4, FXR1, RNGTT,
CEP85, NCOR2, TRIM33, BICRAL, SS18L1, STK38L, SRSF3, STAM2, MRTFB, CSNK1D, LUC7L3, RGL1, BAG2, TTF1, ADNP2, SIK3, U2SURP, PPAN-P2RY11, TTC4, PPFIBP1, SACS, WTAP, KAT6B, ARHGAP19, GTF2H2,
TULP3, CAAP1, IP6K1, PALB2, ARAP2, PARP16, SF3A2, SLK, ZNF175, MBP, RSBN1, FNIP1, CSTF1, TRIM24, ARID4B, JAG1, EZH2, ZNF239, SLC20A1, PPP2R2A, BDNF, WDR37, IQCB1, FASTKD1, MIR1257,
TGFBRAP1, ZNF189, SOS2, WDR26, CDKN2AIP, ZSCAN9, ATG5, NUAK1, DR1, SPOUT1, PAXBP1, TNS3, TIMM9, MED23, GPSM2, RNF4, BTBD3, LOC100272216, SOX13, SHLD2, GPN2, GPRC5A, TCERG1, SENP6, RPS6KC1,
ZHX2, TTI1, CDC5L, CLIP1, CRBN, DNAJB12, TIPIN, USP15, RABGAP1, KLC1, CDC42SE1, KDM3A, ZEB1, RNF8, HECA, GABPB1, MTUS1, PARG, CTBP2, CCNF, GRAMD2B, VEGFC, SEC62, CTDSP2, PATZ1,
GCLC, SMG1, PEX3, APPBP2, TNFRSF1A, CROCCP2, ICE2, IFIT5, TRAFD1, ZZZ3, KATNBL1, TCF4, SMAGP, LOC100506403, ICE1, VRK3, ZNF280D, PANX1, BAZ1B, MTCL1, MACIR, SMC3, KIF2A, PIK3CB, PSRC1,
FBXL5, CLINT1, TFAP2A, ZMYM2, TIPRL, ETAA1, CEP76, CHSY1, UTP25, ESF1, GTF2E1, EFNB2, RERE, KCTD3, RGPD3, STK17A, WBP4, TMEM267, RBM39, NUP42, DCP1A, RUFY3, MBD4, STAM, RRP8,
VDR, RBM4B, LOC441155, TMED5, GATA6, DNMBP, METTL1, SRPK2, FMC1-LUC7L2, GFOD1, RIOX2, TUT7, MORC3, KIF1B, BORA, MRPL46, RESF1, BIN3, NPAT, GCLM, MRFAP1L1, IRS1, TMEM186, HSF2, UFL1,
LOC100996724, PHLDA1, ZBTB11, ZNF638, ZNF638-IT1, ZNF45, CUL5, RNF6, DDX3X, TFAP2C, POM121C, C10orf88, ACVR1, ZGPAT, SPART, ZBTB44, AMIGO2, PHF20, WAPL, SINHCAF, NKAPD1, CHIC2, MAX, ITSN1, GOLPH3, MTERF3,
FASTKD2, PPP2CA, DIPK1A, PNO1, PRPF3, TAF11, SH3BP4, POLR3F, SRGAP2, MSL2, PLEKHG3, ASF1A, MBD2, PTPN3, INTS7, NCBP3, CEP72, SMURF1, PHOSPHO2-KLHL23, ZNF236, RGPD8, STX1A, ATP2A2, NUP37, MTHFD2L,
TPST1, MOB4, KLHL9, GPBP1L1, NDC80, RAB5A, NCOA2, WDR5B, FBXW11, FADD, SIPA1L1, PPP1R3D, TENT4A, ZC3H11A, MAP3K14, ZNF195, SPRY4, KDM5A, EIF3J, KIF14, DHX32, TRAPPC12, ANKLE2, WEE1, CRTC3,
ATAD2, USP32P2, NUP160, ABRAXAS2, RAPGEF2, LUC7L2, ACTR5, STX18, DOCK10, ROCK2, SPATA7, TACO1, IGF2BP2, PALMD, DVL2, FBXO11, LRCH3, LPAR1, GNL3, COL5A2, POLQ, CCDC93, HCFC2, FOXJ3, PTPN12,
ARHGAP32, ZMYM1, NAV2, TRIM32, C3orf52, PRDM2, TRIM9, PDCL, EHBP1, NPIPB4, RNF14, KANK1, RNF34, ATP2B1, ZCCHC14, RSF1, NELFA, LOC100653061, FAM86DP, DGCR2, REST, PIKFYVE, GIN1, PPM1D, VAPB,
EP300, TSC22D2, PRRG1, AMACR, TRAF3IP2, DDX18, RDH14, ZNF146, AKAP10, HAS2, TIPARP, QRICH1, SYNRG, PKM, KIF20B, N4BP1, SIN3B, PRRC2C, SYBU, NMI, WDR47, NPIPB3, PEX13, RNF144A, NRBF2,
TTC28, PHIP, ATXN2, SPAST, ATF2, ZNF136, TAOK3, IFT38, STX3, ZNF85, TLK2, UBR5, ZDHHC17, MLX, WT1, LOC100996761, PRKY, TFB1M, CRK, TRAPPC10, ZSCAN16, KDM6A, ARHGAP29, RIC8B, PRUNE1,
SLC25A13, ACVR2A, ATXN7L3B, PDGFA, SIRT1, PI4K2A, MARCHF7, CRY1, ANKS1A, ZNF107, ARHGAP12, ZC3H13, ITPRID2, ZNF184, TBPL1, GTPBP2, P2RY2, PRDM4, LDLR, MOSPD1, GNAI1, OTUD4, IGF2BP3, TMEM268, CCNL1,
ATG14, E2F6, LARP4, PSMD5, UIMC1, AASDHPPT, CAMSAP1, CEP170, STX12, LEMD3, CDC42EP2, PPWD1, ATXN1, MSH6, JMJD6, TFG, ARHGAP5, TP53BP2, FNBP1L, LRIF1, SETD5, ZFYVE26, TEFM, TSC1, GGNBP2,
CNOT4, SAXO6, ZKSCAN5, MALT1, STX6, BYSL, RBPJ, AFAP1, UBE3A, AHR, CDC25C, TLK1, OXSR1, SNW1, RNF38, MAIP1, CDK8, SETX, UPF2, TCF20, NPIPB5, TNFAIP8, MTRR, ZNF365, UBE2B,
NGDN, C2orf42, ZBED8, ARID4A, GPATCH1, CPSF7, POM121, EXPH5, ZNF410, ACAP2, ANKRD28, CEP57, ARHGEF2, PSMD11, DYNC1LI1, GTF2H1, IQCJ-SCHIP1, MAP4K5, ARID1A, CSTF2T, PRRC1, FHOD3, PMP22, PSME4, NCAPG,
FOXK2, TBCCD1, DNAJC16, USP3, BPTF, ACSL3, PRP4K, CASC3, LOC613037, SMNDC1, RGPD5, RFC1, PACSIN2, PDE4DIP, LMNB1, ZNF35, SOS1, DDX42, GPATCH3, MED4, RBM5, MFAP1, SIK2, NCAPH, RGPD6,
REV3L, FIP1L1, PPP6R3, USP1, PPFIA1, UBAP1, ZNF764, ISG20L2, TMEM131L, ASAP2, POLI, SNAPC1, DAB2, SECISBP2L, ANKRD17, JADE2, PHF21A, DIDO1, KMT5B, KLHDC10, HMGA2, LYST, LBR, ZCCHC2, SEL1L2,
FAM86FP, PIAS2, STARD13, SHB, USP36, S100PBP, MED13L, SLC38A2, ANKRD12, FBXL14, SLC35F6, FNTA, MAGEF1, PTPRK, RAE1, WDR43, FOSL1, PIAS1, TRIP4, SRGAP2D, CASP8AP2, FBXO42, SIAH1, MID1, AGFG1,
NRP1, MTMR3, SPEN, PUM2, NET1, SMAD1, TTC17, TDG, POLR3C, DTL, BICD2, HSPBAP1, TBC1D31, ARNT, GORASP2, ZNF322, SUPT20H, TACC2, ATF7IP, MAPK6, PSMC6, PUM3, XKR8, CUL1, CERT1,
USP10, PPP3CC, MRPS30, CEBPZ, TERF2, MTERF1, DYNC2I1, NRF1, MOSPD2, OVOL2, NFE2L2, SASH1, MAU2, NBEA, ABI1, USPL1, PLK1, ZBTB40, PPM1B, HNRNPDL, SGMS1, BTN2A1, RALGAPB, DUSP4, CASP7,
NRIP1, ORC5, MPDZ, JADE3, MEAK7, EIF2AK3, WBP1L, OBI1, AFF1, ING3, CCNT2, LSM14A, GPHN, NUFIP1, YTHDF3, ARSJ, ZNF14, MED21, CNOT2, NAMPT, RCOR3, DDX10, KIN, GIGYF2, DDX52,
MAP3K9, ZNF652, MTPAP, CAB39, ASAP1-IT1, TRMT1L, CDC14B, HEATR3, ZNF165, LOC100630923, STRN3, PTPN2, TMPO, HIPK1, MED27, ANKRD11, PPP2R3A, KDM5B, METTL4, PRDM10, PEX14, TBC1D8, TMOD1, ZNF318, TANC2,
PNISR, SMAD3, ZNF654, ARID5B, CUTC, ZNF443, NECTIN3, ZMIZ1, AREG, HEATR6, RAD17, SNX4, LTN1, ALKBH1, UBXN7, RAP1GAP2, ZCCHC8, NUP153, PAPOLG, FAM13A, RANBP2, TCF12, TSPYL5, KAT7, TMEM168,
STRADA, SAFB, NBPF1, SNORD45B, WDR82, GAPVD1, RUFY2, WDR44, KLHL20, JMJD1C, PIK3R4, GTF2IRD1, RNF138, BICD1, ATXN7, PXDC1, SEC24D, CFDP1, CAPRIN2, MARK3, SMAD5, RPAP3, PPAT, GSE1, NCOR1,
RPS6KA5, GOSR1, ATP11B, EIF5, ERCC6L, FEM1C, C1QTNF3, DDX50, ZNF134, AKAP13, LUZP1, PPM1A, RIN2, IL15, NHEJ1, TIGAR, RIOX1, SEC14L1, CEP350, ZFP64, PHLPP1, TRAF5, TRAM2, PAIP1, GLS,
B4GALT5, ZC3H3, NCK1, VPS4B, SMURF2, UBE2G1, PIP5K1A, PAXIP1, KATNA1, ZNF227, CCNG2, HS3ST3A1, EFNA4, GCC2, PPCDC, ZNF623, GPR87, SYNCRIP, MED20, KLF5, UVRAG, CDYL, CDC40, AP5S1, MCL1,
PRKRIP1, MCAT, WASF2, NDE1, TRIM38, AURKB, MIOS, RGPD4, NFYB, ZNF8, RBM23, TCF7L2, BIRC2, ASPM, SLC5A3, ZFHX4, PPP2R1B

Up in PC3 cells (437):
DLX2, ASL, GPS1, IFT22, ERMP1, SNORD86, BMP4, WDR1, DGAT1, H4C2, PEA15, ZNF669, HBEGF, OR2A20P, OGDH, HSDL2, HOXA1, DIS3, NACA, TPP1, DNPH1, HLA-E, FKBP10, TRAPPC6A, CKMT1B,
SAT1, RNF113A, JMJD6, HSPA2, H3C1, SKAP2, CLIC3, KRT8, COPA, ANAPC5, COX20, FLCN, DNASE2, GPAA1, H2AX, BBLN, SNORA64, COL6A1, TGM2, H4C12, TXN2, CDK16, GRK2, CEBPB, SULT1A4,
SLX1A-SULT1A3, FLRT3, ID2, MPDU1, SNORD110, ETS2, UBBP4, NAPA, CALM3, OSR2, FCF1, PCDH9, IDH3G, ADAM15, GULP1, PDCD4-AS1, TAF9B, RND1, TNFSF9, SLC16A3, GINS4, GAL, CD14, HLA-B, LSM7,
SNORD10, YIPF3, PRPF31, C1R, GSTM4, DPP4, KLF4, CBX4, EGR1, SIK1, H2BC10, FAM120A, OR2A9P, SIVA1, SGK1, MIR1292, HLA-C, NFKBIA, ST13, CRIP2, SLPI, HNRNPUL2-BSCL2, ITM2C, SPPL2B, ACADVL,
CXCR4, FSTL3, CDKN2D, SLC35A2, H2AC7, SDHC, H2BC6, KRT8P12, MRPS11, HOXB5, H3C11, U2AF2, NDUFA5, CLU, CEL, SLX1B-SULT1A4, C1orf56, IGFBP2, COQ6, PEX10, PNPLA6, H3C4, ALDOC, SNORA67, TMEM259,
AQP3, H2AC8, ENC1, H4C9, BLTP2, POLE3, IL13RA2, IL32, TACSTD2, ULBP2, H2BC4, SMARCA4, MIR4738, LAMTOR2, SULT1A3, FOS, HDAC6, SHMT2, H3C7, SAP18, HMG20B, PYGM, TREX1, CCN1, PRMT2,
H3C8, ZNF580, IL1R2, CLPTM1, ALDH6A1, UQCRB, ECE1, PIGL, SNAI2, PLK3, TOB2, FLII, LEFTY1, CTSB, TENT5A, GNAS, H2BC9, CDKN1A, ZSWIM8-AS1, HEXIM1, CXCL2, FABP4, NPRL3, POMGNT1, FICD,
FOXC1, SNHG3, PABPN1, ADGRB2, H4C5, EIF5, H4C3, DHX38, JUN, HLA-G, SLC37A4, H4C14, GAA, BSCL2, HCFC1R1, HMGN5, SNAI1, BTG1, RBP4, NXF1, CHCHD7, RSRP1, SNORA48, TBL2, ELOB,
GLIPR1, WDR45, LCP1, RPS2, RPS28, COMMD4, RER1, PRKDC, ANAPC15, LCN2, UCN, LOC100506282, OAS3, CDK5R1, ANKRD13C-DT, NFKB2, TRA2A, DPYSL3, ADAMTS1, H4C16, CTSD, H3C3, DNAJC4, TPGS2, MT1X,
SLC6A8, PTMS, TBCC, EIF4A1, RDH11, DUSP1, MMP1, IL13RA1, RRAD, HLA-F, RHOB, CALU, CITED2, H3-3B, HIRIP3, APRT, TOB1, GATD3, SNORD57, HMGA1, OR7E37P, KDM6B, SMG8, SURF1, ADM,
MOAP1, NCALD, H2AJ, ZNF408, GSPT2, TSPAN4, LY6E, H2AC19, PSAP, FASTK, HADH, S100A3, SLC16A2, ARL2, TPM2, SLC30A1, UROD, BTG2, FBXL15, SEL1L3, MED6, NR4A2, ZFYVE21, CCN2, TH,
LOC642533, FKBP4, CALM1, MGAT4B, S100A4, H2AC4, AKT1, UCKL1, SIRT4, DDN, EIF3M, FCGRT, ABCF2, GSTT2, TUBB3, ATP6V1A, DLX5, SULT1A2, KCTD12, FLNA, TPM1, NOP56, CXCL6, YKT6, H4C15,
RSL1D1, KLHL20, H3-3A, MED18, PCSK1N, BCL7C, TUBB2A, H3C6, H4C8, MAP2K2, PGAP6, JUNB, H4C6, RHOQ, CTTN, IER5, COMT, SFN, HLA-J, IER2, SLC6A10P, CXCL5, RNF141, MAPKAPK5-AS1, MRPL11,
HAUS7, ID2B, CA12, NKX3-1, PPP1R7, AKR1B1, SRSF7, GPR3, RPL23, H2BC7, PARVB, H2BC8, H2AC18, YRDC, FCMR, PTPRF, UQCRC2, ZNF688, SKIL, LSR, NMB, TMEM177, UBE2I, TUBB2B, MDK,
HYMAI, ITPR3, CALM2, TXNIP, AOX1, GADD45GIP1, HHEX, MSX1, MAFG, SOCS1, SRSF5, H4C1, RPL31, ZNF211, ERV3-2, PSMB10, DDX41, ZFP36L1, VARS1, TLE4, TSPAN8, HYAL1, BAMBI, UBBP1, SNORA21,
TNC, ZFP36, SNORA73A, GADD45B, CDK5RAP3, MACROH2A1, ASS1, H3C12, UROS, ELF3, ZFP36L2, AIP, RABAC1, TSC22D3, PEG10, GADD45A, ZNF324, H4C13, H4C11, ATF3, PAQR6, LGALS3BP, RASL11B, EDN1, ATG12,
SOWAHC, RAC2, RRM1, IGFBP3, PDCD6, NCF2, H4C4, H3C10, PMAIP1, H2BC21, UBXN6, RBM8A, CDKN1C, CXCL12, LAMP1, TUSC3, P2RX5, MCOLN1, PLPBP, IL11, FHL1, TSPYL2, ACKR3, CKMT1A, MIR4746,
NGDN, DESI1, NGLY1, H2AC17, BTBD18, DHCR7, FOSB, SULT1A1, THOC6, SENP3, H3C2, PLTP
